# Oligopyrimidine Tracts Preferentially Nsp1 GSE158374 1

Organism: Homo sapiens
Source: Enrichr library RNAseq Automatic GEO Signatures Human
Set type: genes differentially expressed between conditions of a GEO RNA-seq study

Up-regulated or higher (250):
CLPTM1L, WDR77, SF3B3, GTPBP4, SNRPD1, SNU13, SEC61A1, PSMD1, HSPA4, RRP1B, RNF40, RRP7A, PPP2R2A, GPATCH4, PSME3, EDC4, BAZ1A, DHX37, RRP36, HNRNPH1, ASPNAT, DNAJA1, HSP90AA1, FBRSL1, NSUN2,
TIMM13, BAG3, CDC37, ACAT2, MYBBP1A, LETM1, LARS2, RBM19, SRSF2, PSMD3, SNRNP70, DDX49, MRPL35, WDR1, TACC3, PSMD6, BCCIP, METTL3, POLRMT, MRPL20, ACTR1A, NOC2L, UTP15, CLPTM1, POLR1B,
DDX24, SMYD5, UTP20, PRPF6, BRD2, CANT1, HMGCR, MFSD12, MRPL12, KPNB1, G3BP1, XPO6, PES1, DCTPP1, NOL11, DHCR24, COA4, DDX18, RBM39, DDX23, PCBP1, EMC6, FTSJ3, IMPDH1, HMGCS1,
NAT10, SF1, SNRPF, GRWD1, IRGQ, NOP56, UTP14A, TTC1, AHSA1, CBX6, NOP14, CCDC85C, LYAR, EIF3B, TOMM40, UBQLN4, RANBP1, PUS7, MRPL18, CAD, KPNA2, SRRT, NOLC1, PSMD12, MDN1,
WDR4, WDR46, GEMIN5, RRP12, HSPA1B, NUDC, SQSTM1, EIF4E, WDR43, SRCAP, HCFC1, AIMP2, SRSF1, NOL6, MAFG, SRPRA, POLR3H, DDX21, ATAD3B, PRPF31, RNASEH1, NUCLEOLIN, PA2G4, TFRC, LTV1,
CHD8, SFPQ, GAL, HSPA5, CEP170B, TSR1, DNTTIP2, ATAD3A, DNAJC2, DDX56, CLUH, POLR1A, TCP1, FUBP1, PRR13, NOP16, CHORDC1, SLIRP, FXR2, ADRM1, U2AF2, TCERG1, FASN, TTLL12, SH3GL1,
DYNLL1, RANGAP1, LRRC59, CCT3, YWHAG, JPT1, PPAN, C11orf24, MRPL4, TSLIG3A, FARSA, MRTO4, EARS2, TRIM28, VCP, PRMT1, ZMPSTE24, NPIPB5, RNPS1, STIP1, NCLN, NCDN, NUP98, HEATR1, EIF4G1,
CCT6A, RNH1, BUD23, TUBB4B, SAFB, RPL36AL, ABCF1, PUM3, MRPS12, POLR2A, SSBP1, SRM, NTMT1, HNRNPAB, LUC7L, KCTD12, BMS1, NSDHL, IRAK1, CCND1, HNRNPF, DNAJC11, HSPE1, PMM2, UBAP2L,
NOL10, GATAD2A, DDX10, ELAC2, CCDC86, ACTB, TUBG1, CCT7, HDGF, MAP7D1, NAA15, HSPA8, PDCD11, METTL1, SAFB2, DHX30, DNAJB1, HSPA9, VARS1, MRPS34, SON, SRRM1, GNL2, FKBP4, EBNA1BP2,
ODC1, PDIA4, CDC20, PFAS, PRMT5, EIF4G2, FDFT1, ACTG1, ABCF2, HSPH1, CALR, TUBA1C, TRMT1, IPO4, SLC5A6, POLR1G, PTBP1, DUS3L, ELAVL1, ETF1, PTMA, DHX9, CCT2, URB1, HSP90AB1

Down-regulated or lower (250):
GRB10, ASS1, CUL4B, FAM107B, TFDP2, AKAP9, WDR74, EIF4EBP1, PSIP1, LRPPRC, USO1, H3C15, TNKS, NEK9, EEF1A1P5, ABRAXAS1, MDM4, CCNG1, ASNS, TSC22D3, GARS1, R3HDM2, RPL3, SLC1A4, EIF1,
DZIP3, SYNE2, UFL1, AMOT, CCDC92, PTPRU, H3C14, H3C12, NAP1L1, CARS1, MED12, VLDLR, MARF1, ID2, TCP11L2, NRCAM, SESN3, TAF15, GNAS, CLIC4, RNF213, IFT140, BLTP1, NIBAN1, ID4,
DOCK11, DYNC1H1, ATF4, IARS1, USP40, TOP2B, ARHGEF6, NUPR1, LRCH2, CTC1, G0S2, CEBPG, FN1, PTPN13, TOP2A, SLC7A3, LIG1, NIPSNAP1, H4C11, COL4A6, DNM1P47, UACA, TLCD2, VHL, PRKDC,
H2AC11, AL589743.1, PHACTR2, NBPF15, RUFY3, SLC38A2, CTH, HERC2, RBL2, DMXL2, ATP8A1, FXYD5, SEC63, PHGDH, EPRS1, PPP1CB, PLS3, CBX5, L2HGDH, FZD4, SH3KBP1, LAMA4, FSTL1, ALDH1L2, IPO9,
CENPF, ACAA2, IMPACT, TSEN15, MAP1B, H3C10, IFT80, SMC6, C22orf46P, NEDD4, XPOT, CLMN, SLC38A1, HHIP, PHKB, ALDH7A1, SESTD1, ERMARD, ZKSCAN1, CRYL1, H4C3, ANKRD11, LAMA3, CEBPB, MRE11,
NHSL1, ACVR2B, BBS2, SPTAN1, H2AC8, EIF2S3, UBR4, RMND5A, CENPE, AARS1, CBR4, RHBDD1, PABPC1, UTRN, LRP1, UNC119B, SMARCA2, SARS1, DHFR, CDT1, SLC6A9, LRRC8D, C2CD5, CNTLN, CLASP2,
H6PD, HLTF, SMARCA1, SHMT2, SLC7A11, OSBPL8, WDR31, FXYD6, HMCN1, ZNF391, PYCR1, VPS13C, SEPTIN6, CYFIP2, CREB3L2, SCAND3, PCK2, FRAS1, OGFRL1, PDCD4, IQGAP1, SLC35E2B, KLHL24, SERPINF1, DYNC2H1,
PLCXD1, H2BC4, HGSNAT, ZC3H6, NHLRC2, UNC5B, KLF12, SMARCC2, ZBED3, CEP290, MTHFD2, AKNA, ACAT1, POT1, NADK2, HMMR, BCAT1, FER, ACSS3, H2BC11, USH1C, RPS6KA2, DDR2, AP000769.1, CLGN,
RSL24D1, STAG2, IGFBP5, HAUS4, NEK1, AZI2, SLC2A12, MBNL3, PLGRKT, LMBRD2, H2AC6, POLI, PSAT1, PRIMPOL, ARPIN, LSAMP, TBL1X, ADM2, TENM1, SMC4, NBPF1, MT-ND2, STC2, ZNF33B, VPS36,
H2AC13, CIT, PCYOX1L, ZBTB1, SELENBP1, PCMTD2, PSPH, ANP32B, AGGF1, SMC1A, ANK2, TMT1A, OSBPL1A, TRAPPC6B, FLNB, SLC44A1, LARS1, CCDC82, HERPUD1, H2BC13, TMEM209, CEP57, SLC26A2, CNTRL, CCDC14

Study: GSE158374
